# CPC012 MCF7 24H-jfd02227-10.0

Organism: Homo sapiens
Source: Enrichr library LINCS L1000 Chem Pert
Set type: genes differentially expressed after treatment with a drug or compound
Resource: https://clue.io/

Up-regulated or higher (201):
ANXA2P1 CEBPD TLR5 AVEN SRCAP TMEM156 KRT38 NRP2 FOSL2 DICER1 IKBKB HNRNPL RELB LOC220594 CEP85 EDEM3 CYP2A6 PPP6R1 EI24 H2AX PTGES AMOT CT62 ALAS1 CLU
CAPRIN1 NR3C1 B3GALT4 APOE CRH GBX2 ACTL7A KAT8 PCDH1 CMPK1 PPP2R5D AGFG2 AKIRIN2-AS1 MIA2 CS CASKIN2 RGS5 GSTM1 GALR2 ABCC3 PROM1 ABCB6 MLLT11 ADH5 AGRN
HNRNPH2 ZNF451 KCTD14 DCLK1 ELK1 BCL7C IDUA PKP3 ARTN CXCR6 AKR1C2 CACNA1F FRS2 PPIL2 XK ARHGAP12 DUSP22 BABAM2 HNRNPD BNIP3 ABCC6 CYLD APPBP2 DTL TM9SF2
PTPRO VCAM1 RABL6 CTSS SNX6 PTPRF DNMT3L ACOX3 PLXND1 KAT2B GNAI2 LIG3 BDH2 HCG4B SPIDR PTPN12 CAPN10 DHRS12 CDKN2D HMGXB4 SMC1A GOLGA2 ADCYAP1 PTK2B GOLGB1
WASHC3 GHR COPS8 FSHB MIF FAM53C ELP4 ATXN1 DLGAP2 GK CRYGC MFF CD300A ENSA ESRRA BMAL1 ATP5MJ FBXO24 EIF3A GTF2H3 CPNE3 ASIC2 CCR3 CCNA2 BTG3
ADSL PPIG CCND2 ADAR DPM2 EPHA3 KDM4B PIN1P1 PTPRC COPZ2 ARID1A RNF34 CD36 BICD2 CACNA1D ZNF586 ADARB1 ABCF3 FAS ETV2 HIC2 RAB3GAP2 FOXO4 ARFGEF1 APIP
DKK3 DR1 TTC23 BASP1 CLCN4 APOOL CRYGB CRISP1 IL17RC DPT CGREF1 BAP1 PACSIN3 HTR3A DYNC1LI2 FMO5 CLASP2 CCDC144A CDO1 CFH BIRC2 LDHC RMC1 ARFIP2 APEH
ATP6V0E1 ASCL1 LHFPL6 NPAS2 CDC5L DST PLS1 APBA1 COPS7B HLA-F-AS1 ATP6V0A1 BCL6 GULP1 ATP6V0A2 HEG1 DDX31 MAP3K11 GRK6 SYNGR3 CEP68 KATNA1 CD40 GAR1 AKR1C3 DDX56
ANXA2P2

Down-regulated or lower (152):
AARS1 AARSD1 AASDHPPT ABHD17A ACTN4 ACTR5 ADAM5 ADCY1 ADGRE3 AGER ALDH4A1 ALX3 AMD1 AMH ANKHD1 ANKLE2 ANXA5 APC2 ARHGAP35 ARRB2 ASAH1 ASGR1 ASMT ASXL2 ATOX1
ATP2A3 ATP6V0A4 ATP6V1D ATRX BAHD1 BAZ2A BCL6 BECN1 BLCAP C2CD2 C7 C8orf44 CACNG2 CADM4 CAPZA2 CBX3 CD44 CD86 CDC14A CDC42EP3 CDHR5 CDV3 CETN3 CHD3 CHRNA4
CLCA1 CLINT1 CMKLR1 CNOT4 COA1 COL5A1 COL6A1 COX5B CROCC CRYBB1 CSPG5 CTRL CUL9 DAXX DCAF8 DEGS1 DGCR6L DIPK2B DMP1 DNAAF2 DNAH17 DNAJC4 DNASE1L1 DPP6 DSCC1
DUSP4 EBAG9 EED EFCAB14 ELAC1 ELP1 EPHA3 EPS8L1 FBLN2 FBXO11 FGFR2 FKBP4 FTCD GABRG2 GABRR2 GAS2 GLOD4 GMIP GNAS GNPAT GPM6A GPR161 GUCY1A2 H2AC6 HEATR1
HILPDA HINT1 HLA-DMA HNRNPC HOXC4 HR44 IFFO1 IKBKE JMJD6 JPT2 KLF15 KNG1 LINC01565 MMP2 MNAT1 MRM2 MRPL19 MYL9 MYO1F NCKAP1 NPAS2 NRIP2 NRIP3 NUDT21 OGT
PGGT1B PLK1 PLOD3 POP4 PPP1R13B RBM48 RBPMS RFX5 RGS10 RLBP1 RPS6 SHB SLC25A46 SMNDC1 STAT5B STK38 SUPV3L1 TAF6 TCERG1 TCF3 TGFBR2 TRAM2 TRAPPC6A TSPAN3 TUBB6
VPS72 ZNF10
